Organism: Homo sapiens
Source: Enrichr library L1000 Kinase and GPCR Perturbations
Set type: genes differentially expressed after knockdown, knockout, mutation or overexpression of the named gene
Resource: https://clue.io/

Up-regulated or higher (300):
AAK1 ABCA6 ABCB8 ABCF2 ACRV1 ACSBG2 ADAM18 ADAM20 ADAMTS6 AKAP13 ALOX12B ALOXE3 AOC2 APBA1 ASMTL-AS1 ATG9A ATOSB ATP5MC1 ATP6V0A1 AZGP1P1 BABAM2 BAZ2A BCL2L10 BMP6 BOP1
BRINP2 BRSK2 BRWD1 BSN BTN2A3P BTRC C14ORF56 C14orf93 C2orf72 CAB39L CACNG5 CAMK2A CAMK2B CAMKK2 CARD14 CBL CBLB CCT8 CD226 CDK13 CELSR3 CETN3 CFAP70 CHD9 CHRNA6
CNNM2 COL4A6 COLQ COPG2IT1 CT55 CT62 CYP2U1 DCAF13 DCAF4 DCC DDX4 DFFB DHDDS DLGAP1 DMC1 DNAAF8 DTX2P1-UPK3BP1-PMS2P11 DVL3 DYM EDC3 EIF2B4 EIF3M ELL EPS15L1 ERBB3
ERLIN2 ETV4 EXOC7 EXTL3 EYA3 FAH FASTKD4 FBXO22 FBXO46 FBXW4P1 FGFR1 FKBP8 FMO6P GABPB1-IT1 GABRG3 GART GFM1 GMEB1 GPR45 GRIA4 GRIN2C GRM5 GSTCD GTF3C2 HERC4
HLCS HOXA5 HPCA HRH3 HSD17B10 HUWE1 HYAL4 ICAM3 IDUA IFNA10 IFNA21 IFNA6 IFNA7 IKBKE IKZF1 IKZF2 INPP1 INPP5B INVS IST1 ITGA10 ITGB3 JAK3 KALRN KANK1
KANSL3 KAT2A KCNA4 KCNAB3 KCND1 KIAA1549L KIF3C KIF5A KLF17P1 KLF8 KLHL25 LAMA2 LCMT2 LIG3 LOC100287483 LOC155060 LOC157562 LOC647070 LOC730227 LSM14B LUZP4 MADD MAN2C1 MAPK11 MAPK8IP2
MAPK8IP3 MAPKAPK2 MAS1 MAST2 MAT2A MBNL1 MBTPS1 MC1R MCCC2 MCM3AP MDM2 MFNG MISP MKRN3 MMP1 MMP20 MNAT1 MTF2 MTMR8 MTNR1B MYL7 N4BP2L2-IT2 NAT10 NBR1 NECTIN2
NEURL1 NHERF4 NOX3 NPC1 NSD3 NTRK3 OGG1 OGT OLAH OR2B6 P2RX2 PACC1 PART1 PATJ PCDHA9 PCDHGA3 PCDHGB6 PDE7B PDZD7 PHEX PHF20L1 PHLDB1 PI15 PI4KB PKD1
PLA2R1 PLD1 POLM POLR1C POLR3E POU6F1 PPIA PPIEL PPP2R1A PREB PRKD2 PRMT2IP PRO2012 PRR15L PSG11 PSME4 PTPN21 PUM1 PYHIN1 RAB11FIP3 RAB27B RABEP2 RAP1GAP RARB REPS1
RFPL3S RGR RNF40 RPL18 RPS23 RPS29 RPS3 RRAGB RSU1 RXRB RYR2 SCAND1 SDHB SEMA4F SFT2D2 SLC17A7 SLC1A4 SLC25A4 SLC27A3 SLC35E2A SLC9A5 SLC9A7 SLITRK5 SMPD3 SMR3A
SNRNP70 SPAST SPDEF SPTBN2 SQSTM1 SRSF11 STK38 STRN4 STX1A TAOK2 TAPT1 TAS2R14 TBC1D29P TCF20 TEDAR TEX41 TGM5 TMEM151B TMEM156 TMEM212 TMEM214 TMEM50A TNKS TP63 TRDMT1
TRIM3 TRIM48 TRPC2 TRPV2 TUBGCP4 TXLNA ULBP1 UNC45A USP20 VPS33B WDR4 WDR77 ZER1 ZIC4 ZKSCAN8 ZNF135 ZNF14 ZNF205-AS1 ZNF225 ZNF248 ZNF3 ZNF419 ZNF506 ZNF507 ZPBP

Down-regulated or lower (300):
ACTB, JPT2, CRYBB2, DRD3, FGF23, SNRPC, SLC18A3, HTR1D, MRPS18C, NUP62CL, GNGT1, ZC2HC1C, LBR, PCK2, PYGO1, CHAF1A, RSPH14, GATA2, VPS53, CELA2B, N4BP2L1, FANCC, IFNA5, ZBTB14, OCLM,
UBE2C, CMA1, ERCC8, HCFC1, CCNA2, PDE6A, KCNK15, KLHL35, THOC5, BIRC5, LOC100131298, SERPINA4, HOXA2, NUFIP1, CFAP410, TUBA1B, RPL19, CLDN14, FAM182B, VWA7, PPP1R2C, TMEM109, CLTC, CACNA1G, PACRG,
TAAR3P, RPN1, SHH, IL12B, DTYMK, VIPR2, SEC14L3, AVPR2, IFT56, PRKN, AURKA, SAP30L, DCLRE1B, H2BC13, NCAM2, BNIP1, SLC6A2, STUB1, NTN1, TRAPPC14, THAP11, CES1, HBQ1, MKRN7P, RXFP3,
PSMC3IP, POFUT2, SLIT3, CRYGA, GYPE, NECAP2, AGGF1, ZNF221, STX2, LLGL1, FOXN3-AS2, ZNF614, UBE2D3, SSX7, OTUD7B, CDK1, IL12A, MYH15, KXD1, NRAS, HCK, MAGEB4, BUD31, TBX10, MSH6,
LOC729164, PBRM1, OR3A2, NENF, RPL9, NME8, NAGLU, C22orf46P, GPC1, TRPV5, GBX1, H2AC15, NUCB2, KIR3DX1, AKAP5, ING2, TDRD1, DHRS12, RPL21, FAM149B1, HS3ST3B1, CDH20, ALX3, GAN, NPBWR2,
UNC93A, BRAP, CFL1, SPAM1, PNLIPRP1, ZNF355P, RUNX2, NSL1, LINC01558, SLC14A2, GPR25, FBXO40, ADCY10, TOP3A, RNF2, PCDHA10, MC5R, HEXA-AS1, WNT3, MED31, RBMXL2, TTC21B, KCNJ13, CNOT9, TAAR5,
LPAL2, HAND2, SPACA1, SLC25A23, RPL23A, EFCAB11, SMC4, RAD17, MAP2K5, H2BC15, ZNF132, TMOD2, NPY2R, TTLL5, TRPC3, RBL1, LOC1720, RPS18, ATP6V1D, NEK1, E2F1, APC, OSGIN2, ZNF770, ACAP2,
LARP7, ZNF41, TRMO, PLK4, RPL30, SIX6, RBM48, KSR1, RPE65, IKZF4, NCAPH2, HAT1, CZIB, TROAP, TEF, H4C7, GRK1, SEC14L4, ACVR1B, EDDM3A, TPT1, RPS24, HMGCS1, SNW1, H2AX,
SIGLEC7, MTSS2, LATS1, HMGB1, RPL34, ZNF343, HCG4B, OPN1SW, TBR1, VPS50, LRIT1, RBP3, CYP3A43, KRT19P2, SLC16A10, RMND5B, SIGLEC5, RAD51, ADRB1, TIMP1, RPL32, FAM163A, PADI4, TP53AIP1, RBPJL,
RPL6, PREX2, MYO7B, RPS7, PBOV1, ATP11A, COQ2, SENP5, PHF2, CRYGC, KRT84, UCP3, CDADC1, RAB7A, RBM34, IFT54, ADCYAP1R1, TSSK1B, ZNF234, SMARCA5, NKX3-2, SMAD9, NFIX, ARHGAP28, SSTR1,
LOC100093698, HTR5A, NUSAP1, SLC35F2, ATXN7L1, POU3F1, PAPPA2, RPL26L1, TMEM51, PCDHB1, DOLPP1, SOX1, HOXD12, MLNR, GPR32, EDA, OPRM1, EIF1, FLJ13224, PCBP2, FAM204A, NCR1, DERL1, RPL41, ASCL2,
CCDC40, NOP14-AS1, RPS3A, PPY2P, TEX13A, NBR2, RPS15A, ITPK1, TLL2, BRF1, ATG12, CSRP1, UBXN2B, TTPA, ZNF384, TLE1, GTSE1, CDC45, TUBA1C, PTK2, CYRIB, PRKAA2, MIP, OR7E19P, HSD17B11

Set: MAPKAPK5 knockdown 96h HT29
